meclofenoxate-3605
Homo sapiens, Harmonizome dataset CMAP Signatures of Differentially Expressed Genes for Small Molecules

Set type: small molecule perturbation
Association: gene-small molecule associations by differential expression of gene following small molecule perturbation
Measurement: gene expression by microarray

Increased expression (100):
ADAMDEC1 AGPAT4 AGXT ANGPTL2 APAF1 ARC ARFGEF2 ASAP3 BICDL1 CACNA1D CAMK2B CCL19 CCNP CCR8 CFAP74 CLDN17 CMKLR1 CSF1 CTIF CXCL8 CYP2A7 CYP2C9 CYP3A5 DAB2 DBT
DCN DESI2 EFEMP2 ELAVL2 ELMO1 FAM13A GFER GGT1 GJD2 GPR161 HAAO HIF3A HIVEP3 HTR4 IFIT1 IFNA14 IQCC ITGB1 ITGB3 IZUMO4 KLHL29 KRT83 LAMA4 LAT2 LOC440895
LPAR1 LRRTM2 LTBP4 LTC4S LUZP4 MARK4 MSI1 MYT1 NOTCH4 OGFR OR2F2 OSBPL3 PARVB PIPOX PKNOX2 PLAC4 PLAT PLEK PRF1 PRKG2 PRPH2 RAD52 RARRES2 S100A8 SAFB
SAG SCLY SH3BP2 SLC16A3 SLC30A3 SLC5A2 SPN SPRR3 SQSTM1 SV2C SYN3 TAP2 TBC1D2 TBC1D8B THRB THSD4 TIMP3 TNNI3 TRIL TRMT1 TTC28 WHRN ZMAT4 ZMIZ2 ZNF639

Decreased expression (96):
NUPR1 DYRK3 NME5 EIF2S3 GTF2H3 GINS4 ZNF652 HOXC8 SHPK BBC3 DNM3 RNF122 JMJD4 LSM14B LINC00115 FGD1 CUL9 GTF2A1 EPB41L5 ERCC4 DIO1 NPFFR1 ARHGDIB PMCH MTCP1
PUS7L FAM204A KCNN2 NEAT1 DNMT3A COX6A2 PLSCR4 CXADR RPL13P5 LARP6 PLA2G4C ZNF480 TEP1 CAMK4 NIPAL2 FGF23 CYP26A1 SLC24A3 CTAGE9 GUSBP3 SERPINA5 SP1 ONECUT2 VASH2 MBTD1
ZNF767P HOXC5 PIGL CCZ1B SUZ12P1 RNF125 CASP3 MAST3 SLC9A2 WLS ERCC6 SCN1B CLSTN2 ZFP37 TIMM50 TRPV6 CACNA1H TOP6BL MOB3B IFNA17 EPN1 SCGB2A2 OPA3 ENO2 CCDC9
TUBA3C ERN2 MFSD11 NDE1 CRYBB2P1 RBM41 RGL1 WDR76 PLEKHA6 TRIM16 APOBEC3C ITPKB IL12RB1 ZNF721 NPIPB15 HP1BP3 ACOT8 H1-3 CYP20A1 APLP1 SGCE
